Gene set: CPC004 VCAP 24H-betamethasone 17,21-dipropionate-10.0
Species: Homo sapiens
Database: Enrichr library LINCS L1000 Chem Pert
Set type: genes differentially expressed after treatment with a drug or compound
Resource: https://clue.io/

Up-regulated or higher (10):
ARHGEF18, CLEC16A, TSKU, ANGEL2, ALOX5AP, ANKRD12, IL12A, CD81, ZXDC, CRTAP

Down-regulated or lower (13):
ARTN, ASMT, BMP5, CALU, CDC25A, CORO1A, DDX27, FGA, GABRR2, GPR135, HAUS6, HLA-DRA, SHB
